CPC016 ASC 24H-anisomycin-10.0
Homo sapiens, Enrichr library LINCS L1000 Chem Pert

Set type: genes differentially expressed after treatment with a drug or compound
Resource: https://clue.io/

Up-regulated or higher (79):
- ACTB (actin beta)
- ADSS2 (adenylosuccinate synthase 2)
- AGO2 (argonaute RISC catalytic component 2)
- AIMP2 (aminoacyl tRNA synthetase complex interacting multifunctional protein 2)
- AKT1 (AKT serine/threonine kinase 1)
- ALAD (aminolevulinate dehydratase)
- ANKRD27 (ankyrin repeat domain 27)
- ANKRD36BP2 (ankyrin repeat domain 36B pseudogene 2)
- ANXA3 (annexin A3)
- APAF1 (apoptotic peptidase activating factor 1)
- ARHGAP22 (Rho GTPase activating protein 22)
- ARID1A (AT-rich interaction domain 1A)
- ASIC2 (acid sensing ion channel subunit 2)
- ATF7IP (activating transcription factor 7 interacting protein)
- ATG9A (autophagy related 9A)
- BAD (BCL2 associated agonist of cell death)
- BCL7C (BAF chromatin remodeling complex subunit BCL7C)
- BICD2 (BICD cargo adaptor 2)
- BMAL1 (basic helix-loop-helix ARNT like 1)
- BOP1 (BOP1 ribosomal biogenesis factor)
- BTN2A2 (butyrophilin subfamily 2 member A2)
- BTN3A1 (butyrophilin subfamily 3 member A1)
- CACYBP (calcyclin binding protein)
- CALML4 (calmodulin like 4)
- CCND2 (cyclin D2)
- CES3 (carboxylesterase 3)
- CHD3 (chromodomain helicase DNA binding protein 3)
- CHIC2 (cysteine rich hydrophobic domain 2)
- COBLL1 (cordon-bleu WH2 repeat protein like 1)
- DAXX (death domain associated protein)
- DDX28 (DEAD-box helicase 28)
- DDX31 (DEAD-box helicase 31)
- DDX5 (DEAD-box helicase 5)
- DNAJC24 (DnaJ heat shock protein family (Hsp40) member C24)
- DUSP3 (dual specificity phosphatase 3)
- EED (embryonic ectoderm development)
- EGFR (epidermal growth factor receptor)
- ERAP1 (endoplasmic reticulum aminopeptidase 1)
- ETV3 (ETS variant transcription factor 3)
- FBXL12 (F-box and leucine rich repeat protein 12)
- FGFR2 (fibroblast growth factor receptor 2)
- FRAT2 (FRAT regulator of Wnt signaling pathway 2)
- GCAT (glycine C-acetyltransferase)
- GFI1B (growth factor independent 1B transcriptional repressor)
- HNRNPH2 (heterogeneous nuclear ribonucleoprotein H2)
- HROB (homologous recombination factor with OB-fold)
- IGFALS (insulin like growth factor binding protein acid labile subunit)
- INPP1 (inositol polyphosphate-1-phosphatase)
- JMJD6 (jumonji domain containing 6, arginine demethylase and lysine hydroxylase)
- KHDC4 (KH domain containing 4, pre-mRNA splicing factor)
- KLF3-AS1 (KLF3 antisense RNA 1)
- KLF9 (KLF transcription factor 9)
- LSR (lipolysis stimulated lipoprotein receptor)
- MAP2K2 (mitogen-activated protein kinase kinase 2)
- MEIS3P1 (Meis homeobox 3 pseudogene 1)
- MT1G (metallothionein 1G)
- MTMR7 (myotubularin related protein 7)
- MYL9 (myosin light chain 9)
- MYO1F (myosin IF)
- NBR1 (NBR1 autophagy cargo receptor)
- NCR3 (natural cytotoxicity triggering receptor 3)
- ODR4 (odr-4 GPCR localization factor homolog)
- P4HA2 (prolyl 4-hydroxylase subunit alpha 2)
- PIGF (phosphatidylinositol glycan anchor biosynthesis class F)
- PNKP (polynucleotide kinase 3'-phosphatase)
- PPIB (peptidylprolyl isomerase B)
- PTK2B (protein tyrosine kinase 2 beta)
- PTPN21 (protein tyrosine phosphatase non-receptor type 21)
- PXDC1 (PX domain containing 1)
- RAD50 (RAD50 double strand break repair protein)
- RBM6 (RNA binding motif protein 6)
- SFN (stratifin)
- STAT5B (signal transducer and activator of transcription 5B)
- TAF1A (TATA-box binding protein associated factor, RNA polymerase I subunit A)
- TIMM17B (translocase of inner mitochondrial membrane 17B)
- TIMP2 (TIMP metallopeptidase inhibitor 2)
- TNFRSF4 (TNF receptor superfamily member 4)
- TOMM70 (translocase of outer mitochondrial membrane 70)
- ZNF821 (zinc finger protein 821)

Down-regulated or lower (104):
- ABCE1 (ATP binding cassette subfamily E member 1)
- ACO2 (aconitase 2)
- ACSF2 (acyl-CoA synthetase family member 2)
- ADCK2 (aarF domain containing kinase 2)
- ADK (adenosine kinase)
- AGER (advanced glycosylation end-product specific receptor)
- AKAP9 (A-kinase anchoring protein 9)
- ALOX5AP (arachidonate 5-lipoxygenase activating protein)
- AMACR (alpha-methylacyl-CoA racemase)
- ANAPC5 (anaphase promoting complex subunit 5)
- API5 (apoptosis inhibitor 5)
- APMAP (adipocyte plasma membrane associated protein)
- APOOL (apolipoprotein O like)
- ARHGAP35 (Rho GTPase activating protein 35)
- ASAP2 (ArfGAP with SH3 domain, ankyrin repeat and PH domain 2)
- ASB4 (ankyrin repeat and SOCS box containing 4)
- ASMT (acetylserotonin O-methyltransferase)
- ASRGL1 (asparaginase and isoaspartyl peptidase 1)
- ATP8A1 (ATPase phospholipid transporting 8A1)
- B4GALT4 (beta-1,4-galactosyltransferase 4)
- BBS10 (Bardet-Biedl syndrome 10)
- BHLHE40 (basic helix-loop-helix family member e40)
- BMP3 (bone morphogenetic protein 3)
- CACYBP (calcyclin binding protein)
- CBLL1 (Cbl proto-oncogene like 1)
- CCDC91 (coiled-coil domain containing 91)
- CD33 (CD33 molecule)
- CDS2 (CDP-diacylglycerol synthase 2)
- CEP72 (centrosomal protein 72)
- CIZ1 (CDKN1A interacting zinc finger protein 1)
- CLTA (clathrin light chain A)
- CNOT3 (CCR4-NOT transcription complex subunit 3)
- COPZ2 (coat protein complex I subunit zeta 2)
- CPNE6 (copine 6)
- CR2 (complement C3d receptor 2)
- CTTN (cortactin)
- CYP2E1 (cytochrome P450 family 2 subfamily E member 1)
- DGKD (diacylglycerol kinase delta)
- DLEC1 (DLEC1 cilia and flagella associated protein)
- DSC3 (desmocollin 3)
- DTX2 (deltex E3 ubiquitin ligase 2)
- EFCAB14 (EF-hand calcium binding domain 14)
- EGOT (eosinophil granule ontogeny transcript)
- EIF5B (eukaryotic translation initiation factor 5B)
- ENPP1 (ectonucleotide pyrophosphatase/phosphodiesterase 1)
- FN3K (fructosamine 3 kinase)
- FRS2 (fibroblast growth factor receptor substrate 2)
- GABRA4 (gamma-aminobutyric acid type A receptor subunit alpha4)
- GHR (growth hormone receptor)
- GLOD4 (glyoxalase domain containing 4)
- GPD2 (glycerol-3-phosphate dehydrogenase 2)
- GUF1 (GTP binding elongation factor GUF1)
- HIC2 (HIC ZBTB transcriptional repressor 2)
- HLA-DRA (major histocompatibility complex, class II, DR alpha)
- HSPA1L (heat shock protein family A (Hsp70) member 1 like)
- ICAM3 (intercellular adhesion molecule 3)
- IER3IP1 (immediate early response 3 interacting protein 1)
- IL17RB (interleukin 17 receptor B)
- IL22RA1 (interleukin 22 receptor subunit alpha 1)
- IQCK (IQ motif containing K)
- ITGA6 (integrin subunit alpha 6)
- ITPK1 (inositol-tetrakisphosphate 1-kinase)
- ITSN1 (intersectin 1)
- JMJD7 (jumonji domain containing 7)
- KCNH6 (potassium voltage-gated channel subfamily H member 6)
- KRT31 (keratin 31)
- L1CAM (L1 cell adhesion molecule)
- LCN2 (lipocalin 2)
- LILRB3 (leukocyte immunoglobulin like receptor B3)
- LOC644450
- MAB21L1 (mab-21 like 1)
- MFSD1 (major facilitator superfamily domain containing 1)
- MPP3 (MAGUK p55 scaffold protein 3)
- NAV2 (neuron navigator 2)
- NCK2 (NCK adaptor protein 2)
- NPHP4 (nephrocystin 4)
- NPR2 (natriuretic peptide receptor 2)
- NPRL3 (NPR3 like, GATOR1 complex subunit)
- NPY (neuropeptide Y)
- NR2E3 (nuclear receptor subfamily 2 group E member 3)
- NR4A3 (nuclear receptor subfamily 4 group A member 3)
- NRF1 (nuclear respiratory factor 1)
- PAK4 (p21 (RAC1) activated kinase 4)
- PPFIBP2 (PPFIB scaffold protein 2)
- PPIA (peptidylprolyl isomerase A)
- PRKAG2 (protein kinase AMP-activated non-catalytic subunit gamma 2)
- PSTPIP1 (proline-serine-threonine phosphatase interacting protein 1)
- PTPRC (protein tyrosine phosphatase receptor type C)
- PVALB (parvalbumin)
- PVR (PVR cell adhesion molecule)
- QKI (QKI, KH domain containing RNA binding)
- RADX (RPA1 related single stranded DNA binding protein, X-linked)
- RNF19B (ring finger protein 19B)
- RPL18 (ribosomal protein L18)
- RSU1 (Ras suppressor protein 1)
- SLC27A3 (solute carrier family 27 member 3)
- SMYD3 (SET and MYND domain containing 3)
- SNCA (synuclein alpha)
- SPP1 (secreted phosphoprotein 1)
- TMED10 (transmembrane p24 trafficking protein 10)
- TMEM230 (transmembrane protein 230)
- YIPF1 (Yip1 domain family member 1)
- ZNF783 (zinc finger protein 783)
- ZNHIT2 (zinc finger HIT-type containing 2)
